mepenzolate
Homo sapiens, Harmonizome dataset LINCS L1000 CMAP Chemical Perturbation Consensus Signatures

Set type: small molecule perturbation
Association: gene-small molecule associations by differential expression of gene following small molecule perturbation
Measurement: gene expression by L1000 assay

Increased expression (1):
EGR1

Decreased expression (1):
ACAT2
